Gene list: LJP006 MCF7 3H-KIN001-043-1.11
Species: Homo sapiens
Database: Enrichr library LINCS L1000 Chem Pert
Set type: genes differentially expressed after treatment with a drug or compound
Resource: https://clue.io/

Up-regulated or higher (66):
TCF4, HLA-DPA1, BAG2, TMEM47, ARHGEF6, KAZN, SCGB2A1, PDGFC, SRC, ALDOC, GALNT7, TPD52L1, RGS5, VTCN1, EIF2S3, PRAME, AREG, MAL, TIPARP, SRGN, LTF, HADHA, EGR1, ID1, SSBP2,
TIAM1, CA12, PTPRC, SERPINE2, LRP2, RGCC, CD52, SCNN1A, HLA-DRA, GRB10, VEGFA, GABRP, KCNMA1, RGS10, LAMP3, HLA-DRB1, STK26, RPS4Y1, CYP4B1, IKZF1, ACTA2, PLBD1, GSTP1, TMSB15A, CES1,
ALOX5, MECOM, RSL1D1, MGP, MYH11, TM4SF1, TFRC, FMO2, NTS, S100A2, MAP1B, CCP110, RAP1GAP, LDHB, HMGA1, EDEM1

Down-regulated or lower (45):
- CIT (citron rho-interacting serine/threonine kinase)
- PDZK1IP1 (PDZK1 interacting protein 1)
- CCNG2 (cyclin G2)
- BTN3A3 (butyrophilin subfamily 3 member A3)
- CANT1 (calcium activated nucleotidase 1)
- ASCL1 (achaete-scute family bHLH transcription factor 1)
- HACD3 (3-hydroxyacyl-CoA dehydratase 3)
- CMAHP (cytidine monophospho-N-acetylneuraminic acid hydroxylase, pseudogene)
- SLC2A10 (solute carrier family 2 member 10)
- RRM2 (ribonucleotide reductase regulatory subunit M2)
- TCN1 (transcobalamin 1)
- DYRK3 (dual specificity tyrosine phosphorylation regulated kinase 3)
- CST7 (cystatin F)
- XIST (X inactive specific transcript)
- CCL5 (C-C motif chemokine ligand 5)
- IL1B (interleukin 1 beta)
- TERF2IP (TERF2 interacting protein)
- TMEM176B (transmembrane protein 176B)
- CA1 (carbonic anhydrase 1)
- PTPRN2 (protein tyrosine phosphatase receptor type N2)
- HOXB7 (homeobox B7)
- RHOBTB3 (Rho related BTB domain containing 3)
- PRF1 (perforin 1)
- DUSP6 (dual specificity phosphatase 6)
- NRIP1 (nuclear receptor interacting protein 1)
- PARP2 (poly(ADP-ribose) polymerase 2)
- RPA3 (replication protein A3)
- CEACAM6 (CEA cell adhesion molecule 6)
- ATP9A (ATPase phospholipid transporting 9A)
- VAV3 (vav guanine nucleotide exchange factor 3)
- LGR4 (leucine rich repeat containing G protein-coupled receptor 4)
- CTSW (cathepsin W)
- NKG7 (natural killer cell granule protein 7)
- DAAM1 (dishevelled associated activator of morphogenesis 1)
- CDC25B (cell division cycle 25B)
- TFF3 (trefoil factor 3)
- MYO1B (myosin IB)
- TSPAN12 (tetraspanin 12)
- ITM2C (integral membrane protein 2C)
- GZMA (granzyme A)
- AHSP (alpha hemoglobin stabilizing protein)
- TNFSF10 (TNF superfamily member 10)
- FAXDC2 (fatty acid hydroxylase domain containing 2)
- TARP (TCR gamma alternate reading frame protein)
- GNLY (granulysin)
